# Volasertib_NCI-H2347

Organism: Homo sapiens
Source: Harmonizome dataset Tahoe Therapeutics Tahoe 100M Perturbation Atlas
Set type: drug perturbation
Association: gene-drug perturbation associations by differential expression of gene following drug perturbation
Measurement: gene expression by RNA-seq

Volasertib perturbation in NCI-H2347 cell line (Tahoe Therapeutics)

Increased expression (100):
HSPA5 FHIT NPM1 ABTB2 HSP90B1 ZSWIM6 EXT1 NAV2 PARP14 PTK2 HSPA8 DTNA HSP90AA1 HSP90AB1 GLS2 STAT1 HIVEP2 EEF2 SAMD4A GBE1 TRIO CANX PABPC1 RYBP SIPA1L1
KIAA1217 ABL2 INTS6 SQSTM1 SGMS2 BRD2 DST DSPP ELL2 RPL4 ENO1 PRKDC SDC4 TXNRD1 CCSER1 GPHN LAMC2 SAMD12 RAD51B TBL1XR1 SMAD3 RPLP0 RPL14 STEAP4 TPD52
PALLD PLEC BHLHE40 DCBLD2 NFKB1 HNRNPA2B1 AHNAK EIF4A2 HDAC9 IMMP2L UGDH FNIP1 UBE2E2 EIF2AK2 ASAP1 RUNX1 HNRNPC SMYD3 LYN APP RNF213 ARIH1 MACC1 HSPD1 TFRC
MGAT5 LRPPRC TUFT1 CTNNB1 RAB7A EIF4G2 EIF3A SPTAN1 HSPA9 VGLL3 EEF1A1 KHDRBS3 PLSCR1 YBX1 ARHGAP26 BAZ1A VCL USP9X SKP1 SCFD1 MYO5B AFF4 IFI16 ANKRD17 LRBA

Decreased expression (100):
- PTMA (prothymosin alpha)
- POTEF (POTE ankyrin domain family member F)
- FTL (ferritin light chain)
- FN1 (fibronectin 1)
- TMSB10 (thymosin beta 10)
- GPRC5A (G protein-coupled receptor class C group 5 member A)
- ACTG1 (actin gamma 1)
- NPEPPS (aminopeptidase puromycin sensitive)
- ITCH (itchy E3 ubiquitin protein ligase)
- RBPJ (recombination signal binding protein for immunoglobulin kappa J region)
- LMO7 (LIM domain 7)
- FAM3C (FAM3 metabolism regulating signaling molecule C)
- KMT2E (lysine methyltransferase 2E (inactive))
- NDRG1 (N-myc downstream regulated 1)
- MYO6 (myosin VI)
- KDM5B (lysine demethylase 5B)
- IGFBP3 (insulin like growth factor binding protein 3)
- SOX4 (SRY-box transcription factor 4)
- STRN3 (striatin 3)
- CD2AP (CD2 associated protein)
- FBXO32 (F-box protein 32)
- TPM4 (tropomyosin 4)
- TM4SF1 (transmembrane 4 L six family member 1)
- ARID4B (AT-rich interaction domain 4B)
- MBOAT2 (membrane bound glycerophospholipid O-acyltransferase 2)
- ASPH (aspartate beta-hydroxylase)
- ERBIN (erbb2 interacting protein)
- TSC22D2 (TSC22 domain family member 2)
- F3 (coagulation factor III, tissue factor)
- LIMCH1 (LIM and calponin homology domains 1)
- SACK1A (scaffolding CK1 anchoring protein A)
- TMEM165 (transmembrane protein 165)
- ZFP36L1 (ZFP36 like 1 zinc finger CCCH-type)
- ARHGAP29 (Rho GTPase activating protein 29)
- TOP1 (DNA topoisomerase I)
- S100A6 (S100 calcium binding protein A6)
- WASF2 (WASP family member 2)
- PTPN12 (protein tyrosine phosphatase non-receptor type 12)
- WSB1 (WD repeat and SOCS box containing 1)
- BASP1 (brain abundant membrane attached signal protein 1)
- MXD1 (MAX dimerization protein 1)
- RNF145 (ring finger protein 145)
- ACBD3 (acyl-CoA binding domain containing 3)
- CCND1 (cyclin D1)
- COPA (coat protein complex I subunit alpha)
- HLA-A (major histocompatibility complex, class I, A)
- UBC (ubiquitin C)
- RBM25 (RNA binding motif protein 25)
- P4HA1 (prolyl 4-hydroxylase subunit alpha 1)
- CSTB (cystatin B)
- SLMAP (sarcolemma associated protein)
- ISG15 (ISG15 ubiquitin like modifier)
- FUT8 (fucosyltransferase 8)
- MARCHF6 (membrane associated ring-CH-type finger 6)
- GNAS (GNAS complex locus)
- CNOT2 (CCR4-NOT transcription complex subunit 2)
- SMURF2 (SMAD specific E3 ubiquitin protein ligase 2)
- PRRC1 (proline rich coiled-coil 1)
- IFITM1 (interferon induced transmembrane protein 1)
- ADAM9 (ADAM metallopeptidase domain 9)
- LMAN1 (lectin, mannose binding 1)
- RAB6A (RAB6A, member RAS oncogene family)
- RBM39 (RNA binding motif protein 39)
- PGK1 (phosphoglycerate kinase 1)
- TMF1 (TATA element modulatory factor 1)
- KMT2C (lysine methyltransferase 2C)
- ABCA1 (ATP binding cassette subfamily A member 1)
- VIM (vimentin)
- RICTOR (RPTOR independent companion of MTOR complex 2)
- ENO2 (enolase 2)
- RAB1A (RAB1A, member RAS oncogene family)
- RALGPS2 (Ral GEF with PH domain and SH3 binding motif 2)
- SREK1 (splicing regulatory glutamic acid and lysine rich protein 1)
- TMEM263 (transmembrane protein 263)
- HMGA1 (high mobility group AT-hook 1)
- UBE2H (ubiquitin conjugating enzyme E2 H)
- SETD5 (SET domain containing 5)
- JMJD1C (jumonji domain containing 1C)
- AKAP9 (A-kinase anchoring protein 9)
- SEMA3A (semaphorin 3A)
- VEZT (vezatin, adherens junctions transmembrane protein)
- TFG (trafficking from ER to golgi regulator)
- SMURF1 (SMAD specific E3 ubiquitin protein ligase 1)
- EIF1 (eukaryotic translation initiation factor 1)
- LAMB3 (laminin subunit beta 3)
- CCNL1 (cyclin L1)
- IFITM3 (interferon induced transmembrane protein 3)
- AREG (amphiregulin)
- UBA6 (ubiquitin like modifier activating enzyme 6)
- JUP (junction plakoglobin)
- YY1 (YY1 transcription factor)
- SEC23A (SEC23 homolog A, COPII component)
- KDM6A (lysine demethylase 6A)
- S100A10 (S100 calcium binding protein A10)
- TANC2 (tetratricopeptide repeat, ankyrin repeat and coiled-coil containing 2)
- YTHDC1 (YTH N6-methyladenosine RNA binding protein C1)
- UBE2B (ubiquitin conjugating enzyme E2 B)
- HLA-B (major histocompatibility complex, class I, B)
- CTSD (cathepsin D)
- ITGB1 (integrin subunit beta 1)
